Organism: Homo sapiens
Source: Harmonizome dataset Tahoe Therapeutics Tahoe 100M Perturbation Atlas
Set type: drug perturbation
Association: gene-drug perturbation associations by differential expression of gene following drug perturbation
Measurement: gene expression by RNA-seq

Increased expression (100):
COL6A3, SMAD3, ELL2, SMURF1, NIBAN2, HOOK2, LOC112694756, TRIO, GLIS3, MKI67, EEF2, ABLIM3, COL1A2, STC1, PTPN12, FGFR2, SLC7A11, AP3B1, CD44, ARRDC3, DCBLD2, MAML2, PHLDA1, ITGA2, ITGA3,
PTPN1, LAMB1, PIK3R1, KIAA0319L, TLN1, LAMC1, MT1X, PARD3, ZFR, DIAPH3, SUCO, TGFBI, C1D, HYCC1, LNPEP, TOP2A, RAI1, BACE2, NF1, JAG1, PRKCA, RALGAPA2, PKN2, GPRC5A, PAN3,
LDHA, LRRC8C, SPTBN1, RUNX1, AGO2, SCLT1, BTBD9, AHR, ITGBL1, ARF1, BRIP1, HIPK3, DHX36, FRMD6, RSRC2, DDIT4, STK17A, APBB2, EEF1G, CDK19, FAT1, ETS1, KDM6A, HNRNPA2B1, RERE,
YWHAQ, ALK, UBE2H, DSCAM, UBR3, SKAP2, KLF6, ACSL4, LPP, SMYD3, TSC22D1, CLTC, COG5, DCLK2, CTNNA1, ASAP1, ESYT2, MAGI3, TAS2R14, DST, PPP1R15B, PRKRIP1, RAD21, CDC73, FOSL1

Decreased expression (100):
- TMSB10 (thymosin beta 10)
- VIM (vimentin)
- IGFBP3 (insulin like growth factor binding protein 3)
- FTL (ferritin light chain)
- MT2A (metallothionein 2A)
- HLA-B (major histocompatibility complex, class I, B)
- HSP90B1 (heat shock protein 90 beta family member 1)
- TIMP3 (TIMP metallopeptidase inhibitor 3)
- B2M (beta-2-microglobulin)
- PTMA (prothymosin alpha)
- NDRG1 (N-myc downstream regulated 1)
- CXCL8 (C-X-C motif chemokine ligand 8)
- PDE4D (phosphodiesterase 4D)
- TMEM158 (transmembrane protein 158)
- SERPINE2 (serpin family E member 2)
- CANX (calnexin)
- IL6 (interleukin 6)
- CADM1 (cell adhesion molecule 1)
- TPT1 (tumor protein, translationally-controlled 1)
- MARCKS (myristoylated alanine rich protein kinase C substrate)
- RPS8 (ribosomal protein S8)
- VEGFA (vascular endothelial growth factor A)
- RPL35A (ribosomal protein L35a)
- ZSWIM6 (zinc finger SWIM-type containing 6)
- RAB1A (RAB1A, member RAS oncogene family)
- RPL34 (ribosomal protein L34)
- TANC2 (tetratricopeptide repeat, ankyrin repeat and coiled-coil containing 2)
- POLR2A (RNA polymerase II subunit A)
- S100A9 (S100 calcium binding protein A9)
- ANKHD1 (ankyrin repeat and KH domain containing 1)
- RABGEF1 (RAB guanine nucleotide exchange factor 1)
- KTN1 (kinectin 1)
- RPS3 (ribosomal protein S3)
- HIP1 (huntingtin interacting protein 1)
- GFPT1 (glutamine--fructose-6-phosphate transaminase 1)
- POTEF (POTE ankyrin domain family member F)
- PPIB (peptidylprolyl isomerase B)
- RPS27A (ribosomal protein S27a)
- WSB1 (WD repeat and SOCS box containing 1)
- ENO1 (enolase 1)
- PDIA6 (protein disulfide isomerase family A member 6)
- FNDC3A (fibronectin type III domain containing 3A)
- ERC2 (ELKS/RAB6-interacting/CAST family member 2)
- BASP1 (brain abundant membrane attached signal protein 1)
- GPBP1 (GC-rich promoter binding protein 1)
- HSPA5 (heat shock protein family A (Hsp70) member 5)
- RPL11 (ribosomal protein L11)
- MYO1E (myosin IE)
- LMNA (lamin A/C)
- TPM4 (tropomyosin 4)
- HILPDA (hypoxia inducible lipid droplet associated)
- IGFBP7 (insulin like growth factor binding protein 7)
- UBC (ubiquitin C)
- TIMP2 (TIMP metallopeptidase inhibitor 2)
- MTDH (metadherin)
- SEC24D (SEC24 homolog D, COPII component)
- SLC25A37 (solute carrier family 25 member 37)
- HM13 (histocompatibility minor 13)
- DTNA (dystrobrevin alpha)
- YIPF5 (Yip1 domain family member 5)
- PGM3 (phosphoglucomutase 3)
- FNDC3B (fibronectin type III domain containing 3B)
- S100A10 (S100 calcium binding protein A10)
- ZC3HAV1 (zinc finger CCCH-type containing, antiviral 1)
- INSIG2 (insulin induced gene 2)
- EDIL3 (EGF like and discoidin domains 3)
- CA12 (carbonic anhydrase 12)
- GNAS (GNAS complex locus)
- INTS6 (integrator complex subunit 6)
- P4HA2 (prolyl 4-hydroxylase subunit alpha 2)
- RBFOX2 (RNA binding fox-1 homolog 2)
- SCARB2 (scavenger receptor class B member 2)
- RPS14 (ribosomal protein S14)
- ABL2 (ABL proto-oncogene 2, non-receptor tyrosine kinase)
- ATF4 (activating transcription factor 4)
- DPYD (dihydropyrimidine dehydrogenase)
- PDIA3 (protein disulfide isomerase family A member 3)
- NR3C1 (nuclear receptor subfamily 3 group C member 1)
- CLIC4 (CLIC family member 4)
- BMERB1 (bMERB domain containing 1)
- HLA-A (major histocompatibility complex, class I, A)
- KDM5B (lysine demethylase 5B)
- ACTG1 (actin gamma 1)
- RPS12 (ribosomal protein S12)
- CLEC1B (C-type lectin domain family 1 member B)
- GBE1 (1,4-alpha-glucan branching enzyme 1)
- DSTN (destrin, actin depolymerizing factor)
- ZKSCAN1 (zinc finger with KRAB and SCAN domains 1)
- RPLP1 (ribosomal protein lateral stalk subunit P1)
- RRBP1 (ribosome binding protein 1)
- GNB1 (G protein subunit beta 1)
- TAF15 (TATA-box binding protein associated factor 15)
- RBMS3 (RNA binding motif single stranded interacting protein 3)
- PTN (pleiotrophin)
- ROBO1 (roundabout guidance receptor 1)
- ECE1 (endothelin converting enzyme 1)
- RPL37A (ribosomal protein L37a)
- MAP4K4 (mitogen-activated protein kinase kinase kinase kinase 4)
- WASF2 (WASP family member 2)
- HLA-C (major histocompatibility complex, class I, C)

Gene set: Glycyrrhizic acid_SW 1088
Glycyrrhizic acid perturbation in SW 1088 cell line (Tahoe Therapeutics)
